# NXN

Organism: Homo sapiens
Source: Harmonizome dataset CM4AI KOLF21J CRISPRi Gene Perturbation Atlas
Set type: gene perturbation
Association: gene-gene perturbation associations by differential expression of gene A following perturbation of gene B
Measurement: gene expression by RNA-seq

nucleoredoxin.  (NCBI Entrez Gene Database, 64359)

Increased expression (260):
LIPJ, FGF21, SLC6A1, MAP3K7CL, SLC5A7, VTN, ZNF503, MS4A4A, SACK1A, SPAM1, CELF3, FABP1, ZNF467, GRHL3, INHBB, IZUMO1, PVRIG, RAET1G, SCARA5, SLC22A16, SYCP2, P2RY6, GOSR1, SRL, GJA3,
ELF4, LY86, CASP4, SLC25A46, SLC25A41, CELA1, TTLL8, TMEM121, LRRC61, RFX6, HBB, NCCRP1, TAS2R10, PRDM13, MYO1D, HLA-DPA1, OVCH1, PSCA, SPP2, SKOR1, FETUB, ASB12, NEU4, ARHGEF15, GFI1,
ANKRD16, TRPV3, EPS8, BSX, SDF2, MS4A15, MYL4, SCPPPQ1, NECTIN4, UNC93A, MCHR2, CD300LF, ALX1, MYH6, OR2T8, CYP2C9, TMPRSS4, SLC25A2, ZNF449, TSPAN1, GPAT3, NIBAN3, SPMIP10, SPATA31H1, CIMIP2C,
PNMA6F, SPEGNB, WASL-DT, H3-7, ACP7, CFAP107, GPRASP3, GUCY1A1, TEDC1, OR51M1, LY6H, ARL14EPL, CCDC121, PLEKHD1, MIP, HAPLN1, C1orf162, QTGAL, ZIC4, POLR2J, HSP90AB1, MEOX1, OR8D4, CD48, CDSN,
CCR9, CLEC6A, DLK2, IL16, ACE2, NPIPB8, GPR84, OR10AG1, FRK, FGFBP2, BLNK, SAA1, TACR2, PCDHA3, CD177, LAIR1, RANBP3L, TBXA2R, C22orf42, RIC8A, LMOD3, MUC13, SERPINA5, THNSL2, RRH,
IL13, GOLGA6A, KAZALD1, CPSF4L, ZNF679, NGB, ALAS2, APOH, A3GALT2, KCNK2, GAGE10, OPRK1, RBFOX3, CSTA, RAD51AP2, SEC14L3, TEX19, PPP1R14D, EFCC1, TYR, GPR150, FTL, OPTC, KCNA7, ILF2,
DRC1, SYT5, ST7, DMRTB1, ORM2, CLEC1A, SH2D1B, TIPE2, ITGA10, FGR, ANKRD50, HTR1B, SPHKAP, B4GALNT1, PRSS37, TAGAP, HOXA9, F13B, GSDMA, POU2AF1, NKPD1, TMEM52B, SLC7A6OS, PRG2, ANGPTL3,
GALP, CD22, CHTF8, CYP4B1, NRSN1, TMPRSS12, HEPN1, PLA2G1B, PF4V1, IL17B, NLRP9, ASCL2, AMDHD1, UTP18, SDSL, GPR78, PTPN7, OR13A1, PTCRA, ZNF736, XPR1, SLC30A10, PIK3C2G, GPR179, ABCA10,
GPAT2, PRR22, ANKRD33, MAPK8IP2, CIB3, STAP1, CXXC4, TTC1, SLC9A1, NME5, LRP8, GIPR, CDKL4, MFSD6L, ITM2B, NT5C3B, TRMT2A, CRPPA, ZNF232, GIP, PARL, FBXO21, MAGEA4, ABT1, SLC25A30,
MTHFD2L, RAI1, AKR7A2, NDUFAB1, TMEM132A, PPP1R13B, C17orf58, MDFI, NCBP2AS2, ZNF281, ZNF407, ECSCR, MIF, PPP1R12C, XKR8, BCDIN3D, STBD1, NUDT16L1, NUDT9, MYH14, HOMEZ, UBLCP1, CLDN6, CDC42EP1, COPRS,
SLC25A4, RNF113A, PAK4, RPL14, PRKAR1A, KIF3C, BEND4, MRAS, ZNF544, WIPI2

Decreased expression (114):
NXN CNST NUDT18 F2 KCNE4 HCST TACC1 C16orf89 SPOCD1 CCDC138 EYA2 LKAAEAR1 IQSEC3 ICAM4 DDAH2 GDAP1L1 LMCD1 IL32 FAF2 MTTP MICALL2 MYBPC1 OVOL3 HBQ1 APOBEC4
ESR1 ZAR1L ANO1 LAT JAML PRKCA IL31RA TRIM15 SPINK1 SERPINA10 JAG1 CHADL CIMAP2 C1orf87 IRF9 ALKAL1 AMH CDC20B ZNF248 CCDC74B ANKRD61 SEC14L6 AEN CD24 ALDH3B1
CCDC184 RPGRIP1 GDPD3 SCARF2 FBXL22 GABRB1 MPHOSPH6 ZNF296 LCP1 SEMA7A SP140L KDM1B KPNA7 SPATA32 MBOAT4 TMEM120B PBLD MRPL52 CTSV PPARD PA2G4 SERHL2 ANKRD12 PPM1N ADGRG2
PIK3CD KLF15 SUCLG2 CHLSN TMED6 DPEP1 CALB2 DPY19L2 AKAP12 PARG B3GALNT2 VPS37D ZNF148 PCCB NOL10 TAF4B PRTG GRAMD1B CCDC7 SH2D3A CWC22 SMCHD1 IKBKE INMT FBXO3
CRACD AKAP1 UNK TRAPPC2 HAUS5 CDKL1 SPG7 CD248 PACS2 ZC3H12C TSACC ZDHHC9 FBXL7 TRDMT1
